Gene set: BRD-K36740062_GSK-1070916_HA1E_24_h_1.11_um
Species: Homo sapiens
Database: Harmonizome dataset LINCS L1000 CMAP Signatures of Differentially Expressed Genes for Small Molecules
Set type: small molecule perturbation
Association: gene-small molecule associations by differential expression of gene following small molecule perturbation
Measurement: gene expression by L1000 assay

Increased expression (46):
FABP4 CRELD2 TARBP1 ID4 H2BC12L FABP5 MATN2 PIH1D1 TMT1A MAPT TRIB2 BEX4 LEF1 ADH1B CA2 FXYD6 DSP CD24 FCGBP CHI3L1 TFF1 USP7 TOB1 CEBPB LTF
PLBD1 GABRP PRKAR2B CLC 1060P11.3 KLF4 CRYBG1 S100A9 NRN1 PDCD4 H2BC12 GPRC5B TGFBR3 APOD HLA-DQA1 SPTSSA PRG2 AREG PKP2 PLS1 TUBB2A

Decreased expression (40):
APOL1 ARG2 CCL2 CD38 CP CTSB CTSC ERAP2 GABRE GDF15 HGF IFI27 IFI44 IFIT1 IGKC IGL LY6E MSLN NDNF NRCAM P4HA2 PCP4 PKIA PRKACB RHOQ
S100A11 SCD SLC16A3 SMURF2 SOCS2 SPOCK1 STOM TBX3 TCIM TESC TLE4 TNNC1 VDAC1 VLDLR ZNF274
